3hr chlormezanone
Rattus norvegicus, Enrichr library TG GATES 2020

Set type: genes differentially expressed in rat or human cells and tissues after a compound
Resource: https://toxico.nibiohn.go.jp/english/

Genes (443):
Abcd3, Abhd13, Ablim3, Acat1, Acvr1, Acyp1, Adnp, Aebp2, Agpat3, Akap14, Akip1, Alas1, Aldh16a1, Amigo2, Anks1a, Aox1, Aqp8, Por, Arhgap24, Arhgef3, Arl11, Arpc4, Arrdc3, Atf4, Atl2,
Atox1, Atp6ap1l, Atxn1l, Axin2, Azin1, B4galnt1, Bambi, Bcar3, Bckdhb, Bcl6, Bet1l, Bhlha15, Bnip3, Brd10, Brix1, Bsg, C15h14orf93, C1h19orf12, C1h19orf48, C2h4orf46, C5l1, C8h15orf61, Carhsp1, Ccdc86, Ccng2,
Cd300a, Cdadc1, Cdc42ep4, Cdkn1a, Cebpb, Cebpz, Cfd, Chic1, Chka, Chlsn, Chmp4c, Chodl, Chtf8, Cinp, Cks1b, Cldn10, Cldn14, Clic4, Cnn3, Cobl, Coq10b, Cox17, Creb3l2, Crebzf, Crem,
Csk, Csnk1g3, Ctdspl, Ctsf, Cxcl1, Cxxc1, Cyp8b1, Dact2, Dapk1, Ddx20, Ddx21, Ddx5, Ddx52, Dlg3, Dnaja1, Dnajb1, Dnajb9, Dnajc12, Dock10, Dusp1, Dusp6, Eef1akmt2, Ehd3, Eif1a, Elovl6,
Eva1a, Exosc3, Exph5, Extl1, Fahd1, Fam107b, Fam163b, Fam20c, Fastkd5, Fat1, Fbxo30, Fbxo34, Fcgr3a, Fcgrt, Fchsd2, Fcna, Fech, Fez2, Fitm2, Fkbp4, Fndc3b, Fnip1, Frat2, Frk, Gabarapl1,
Gadd45b, Galm, Gar1, Gas2, Gas5, Gin1, Glyctk, GM20498, Gnl2, Gnl3, Gorab, Gpatch4, Gpcpd1, Gpd1l, Gpr146, Gtpbp4, Gucd1, Gypc, Hapstr1, Hck, Hdac11, Heatr4, Hes6, Hjv, Hnf4a,
Hnrnpd, Hnrnpdl, Hoga1, Homer1, Hrk, Hsd17b2, Hspa13, Hsph1, Hyi, Hykk, Hyls1, Id2, Id4, Ifngr2, Ifrd1, Ift25, Ift27, IGHM, Igip, Il4r, Il6st, Impact, Inhbe, Insig2, Ip6k2,
Irak2, Irs2, Isoc2b, Itgb5, Junb, Kank1, Kdm1b, Khnyn, Lasp1, Lcp2, Lgals1, Lnx2, LOC100909928, LOC100911627, LOC100912041, LOC100912151, LOC102546572, LOC102546784, LOC102546992, LOC102547700, LOC102549203, LOC102551251, LOC102552369, LOC102554026, LOC102555400,
LOC102555928, Lpar6, Lpin2, Lrg1, Lrig1, Lrig3, Lrrc28, Lrrfip1, Magi3, Map2k6, Mapkapk2, Marcks, Mblac1, Mcm7, Mdm2, Med7, METTL7A1, Mex3b, Mfsd2a, Micu3, Mis18a, Mknk2, Mphosph10, Mplkip, Mtfmt,
Mvd, Mxd4, Mylk, Nampt, Ndufaf4, Nfe2, Nherf1, Nifk, Nim1k, Ninj2, Nip7, Noct, Nol8, Nolc1, Nop58, Nr1h3, Nr1i3, Nr5a2, Numb, Onecut1, Onecut2, P2ry1, P4ha1, Pabpc1l2a, Pacsin2,
Palm2akap2, Paqr7, Parp1, Pawr, Pcdh18, Pcp4l1, Pcsk9, Pdk4, Pdp2, Pemt, Pex39, Pfkfb3, Pgpep1, Pilra, Pkdcc, Pkp4, Pla2g12a, Pla2g15, Pla2g4a, Plaat1, Plau, Pld4, Plekha5, Plekhf1, Plvap,
Plxna2, Pmepa1, Pnn, Pold3, Polr1f, Polr2f, Pou3f2, Ppan, Ppat, Ppp1r15a, Ppp4r2, Pprc1, Prdm10, Prkab1, Prkd3, Psmb9, Psmc6, Ptbp2, Ptpa, Pttg1ip, Pvr, Pxmp4, Pxylp1, R3hdm2, Rab11fip4,
Rab17, Ralgps2, Rapgef4, Rassf8, Rb1, RBM12B1, Rbm14, Rcbtb2, Rell1, Rexo4, RGD1559600, Rgs12, Rgs2, Rhbdf1, Rhob, Rhobtb1, Rhpn2, Riok2, Rnd3, Rnf138, Rpp38, Rreb1, Rrp12, Rrp7a, Rrs1,
Rsrp1, RT1-Ba, RT1-CE5, Rtn4rl1, Rxra, Rxrg, S1pr1, Scap, Sertad2, Sf3b1, Sfxn5, Sgms1, Sh2b2, Sh2d4a, Sh3bgrl2, Shb, Sik1, Slc12a7, Slc15a4, Slc16a6, Slc19a2, Slc25a25, Slc40a1, Slc43a1, Slc46a3,
Smagp, Smlr1, Socs2, Son, Sox17, Spic, Spink1, Srfbp1, Srsf2, Srsf5, Srxn1, Stambpl1, Stard4, Stard5, Stx2, Stxbp6, Syncrip, Taf1d, Tango6, Taok3, Tapbp, Tbl1x, Tcerg1, Tcf7l2, Tec,
Tent4a, Tent5a, Tex264, Tfrc, Tgfb3, Thbd, Ticam1, Tjp3, Tle5, Tm4sf4, Tm7sf2, Tmem140, Tmem252, Tmem39a, Tnfaip8, Tnip1, Tp53rkb, Tppp, Traf4, Trak1, Tram1, Trib3, Trmt2a, Trmt6, Trmt61a,
Tsc22d1, Tsku, Ttpal, Tyw1, Tzmp1, Ubac1, Uspl1, Utp15, Utp3, Utp4, Vasn, Vav2, Vcpip1, Vegfa, Vsig10, Wdr3, Wdr43, Wdr75, Wsb1, Xbp1, Xiap, Xpa, Yeats4, Zbtb4, Zfand2a,
Zfand3, Zfhx3, Zfp213, Zfp324, Zfp36l1, Zfp36l2, Zfp386, Zfp467, Zfp524, Zfp568, Zfp61, Zfp612, Zfp655, Zfp770, Zfp84, Zfpm1, Zfyve21, Zkscan1
